# trichostatin A-1471

Organism: Homo sapiens
Source: Harmonizome dataset CMAP Signatures of Differentially Expressed Genes for Small Molecules
Set type: small molecule perturbation
Association: gene-small molecule associations by differential expression of gene following small molecule perturbation
Measurement: gene expression by microarray

Increased expression (100):
AAMDC ACSBG1 AHNAK2 ALDOC ARMCX2 ASAP3 ATOSB BAIAP3 CCDC28A CDKN2D CLBA1 CLGN CLMN CORO1A CRISPLD2 CSRP2 CXADR CYLD CYP46A1 DEGS1 DHRS2 DLX2 DNAAF1 DNAJC12 DNAJC6
DPYSL4 ELOVL4 EPOR FKBP1B FN1 FYN GEM GLDC GLRX GLS GMPR GRK5 GTF2B HEY1 ITPR1 KIAA0513 KIF5C KIFAP3 LIMA1 LIMCH1 MAP1B MAPRE2 MARK4 MMD NDRG1
NEAT1 NEU1 NPC1 NXN OASL PAIP2B PARP16 PCDH9 PDE4A PIK3CD PLEKHF1 PLLP PRPH PSMB9 RAB29 RAB3A RAB40B RAI2 RGL1 RGS2 RPS6KA5 RTN2 RUNDC3B SCML1 SELENOP
SERPINB9 SERPINE2 SERPINI1 SH3GL3 SIRT4 SLC17A7 SNN SPSB3 SRPX ST3GAL5 STXBP1 SYBU SYT11 TENT5C TRAK1 TUBA4A TUFT1 TXNIP ULBP2 UNC119 WDR19 ZCCHC24 ZDHHC11 ZNF10 ZNF204P

Decreased expression (98):
- GATA3 (GATA binding protein 3)
- ZHX2 (zinc fingers and homeoboxes 2)
- BRINP3 (BMP/retinoic acid inducible neural specific 3)
- ZNF408 (zinc finger protein 408)
- GABPA (GA binding protein transcription factor subunit alpha)
- EXOSC10 (exosome component 10)
- EGR3 (early growth response 3)
- LUC7L2 (LUC7 like 2, pre-mRNA splicing factor)
- DCTN4 (dynactin subunit 4)
- TPTE (transmembrane phosphatase with tensin homology)
- SMG9 (SMG9 nonsense mediated mRNA decay factor)
- URGCP (upregulator of cell proliferation)
- HIVEP1 (HIVEP zinc finger 1)
- ZC3H4 (zinc finger CCCH-type containing 4)
- CALHM2 (calcium homeostasis modulator family member 2)
- ZBTB38 (zinc finger and BTB domain containing 38)
- EFNA1 (ephrin A1)
- ZNF787 (zinc finger protein 787)
- ERBIN (erbb2 interacting protein)
- MAGEF1 (MAGE family member F1)
- LMNB1 (lamin B1)
- SREK1 (splicing regulatory glutamic acid and lysine rich protein 1)
- HIRIP3 (HIRA interacting protein 3)
- TMEM268 (transmembrane protein 268)
- ADGRA3 (adhesion G protein-coupled receptor A3)
- CTCF (CCCTC-binding factor)
- GPRC5C (G protein-coupled receptor class C group 5 member C)
- MYD88 (MYD88 innate immune signal transduction adaptor)
- FOXD1 (forkhead box D1)
- BANP (BTG3 associated nuclear protein)
- TSKU (tsukushi, small leucine rich proteoglycan)
- SFMBT1 (Scm like with four mbt domains 1)
- CCND1 (cyclin D1)
- XBP1 (X-box binding protein 1)
- ASPSCR1 (ASPSCR1 tether for SLC2A4, UBX domain containing)
- TOE1 (target of EGR1, exonuclease)
- IRX5 (iroquois homeobox 5)
- YJU2 (YJU2 splicing factor homolog)
- KCNN4 (potassium calcium-activated channel subfamily N member 4)
- POGK (pogo transposable element derived with KRAB domain)
- CBFA2T3 (CBFA2/RUNX1 partner transcriptional co-repressor 3)
- GABPB1 (GA binding protein transcription factor subunit beta 1)
- UBL4A (ubiquitin like 4A)
- SCRN1 (secernin 1)
- MEPCE (methylphosphate capping enzyme)
- SCAF8 (SR-related CTD associated factor 8)
- MYC (MYC proto-oncogene, bHLH transcription factor)
- GMEB2 (glucocorticoid modulatory element binding protein 2)
- IRS1 (insulin receptor substrate 1)
- NRIP1 (nuclear receptor interacting protein 1)
- ZNHIT2 (zinc finger HIT-type containing 2)
- COA7 (cytochrome c oxidase assembly factor 7)
- ATAD2B (ATPase family AAA domain containing 2B)
- STC2 (stanniocalcin 2)
- SEMA4C (semaphorin 4C)
- TRIM8 (tripartite motif containing 8)
- AP5S1 (adaptor related protein complex 5 subunit sigma 1)
- SMAD7 (SMAD family member 7)
- INHBB (inhibin subunit beta B)
- HOXC11 (homeobox C11)
- HP1BP3 (heterochromatin protein 1 binding protein 3)
- ARHGEF5 (Rho guanine nucleotide exchange factor 5)
- FJX1 (four-jointed box kinase 1)
- PCNT (pericentrin)
- NPY1R (neuropeptide Y receptor Y1)
- P2RY6 (pyrimidinergic receptor P2Y6)
- MSANTD2 (Myb/SANT DNA binding domain containing 2)
- TRPS1 (transcriptional repressor GATA binding 1)
- PHLDA3 (pleckstrin homology like domain family A member 3)
- KCTD15 (potassium channel tetramerization domain containing 15)
- CTDSP1 (CTD small phosphatase 1)
- KEAP1 (kelch like ECH associated protein 1)
- TLCD3A (TLC domain containing 3A)
- ZBED5 (zinc finger BED-type containing 5)
- TRIB3 (tribbles pseudokinase 3)
- GTF2IRD1 (GTF2I repeat domain containing 1)
- NACC2 (NACC family member 2)
- TRIM16 (tripartite motif containing 16)
- GTF2I (general transcription factor IIi)
- COIL (coilin)
- CDC7 (cell division cycle 7)
- SKA1 (spindle and kinetochore associated complex subunit 1)
- KLHL27 (kelch like family member 27)
- ZNF692 (zinc finger protein 692)
- CXCL12 (C-X-C motif chemokine ligand 12)
- ACKR3 (atypical chemokine receptor 3)
- RBM23 (RNA binding motif protein 23)
- PRR15L (proline rich 15 like)
- MSL1 (MSL complex subunit 1)
- NUAK1 (NUAK family kinase 1)
- MCM9 (minichromosome maintenance 9 homologous recombination repair factor)
- TGIF1 (TGFB induced factor homeobox 1)
- DKK1 (dickkopf Wnt signaling pathway inhibitor 1)
- ADNP (activity dependent neuroprotector homeobox)
- TNS3 (tensin 3)
- KRI1 (KRI1 homolog)
- ZIC1 (Zic family zinc finger 1)
- RASGRP1 (RAS guanyl releasing protein 1)
